Organism: Homo sapiens
Source: Harmonizome dataset Tahoe Therapeutics Tahoe 100M Perturbation Atlas
Set type: drug perturbation
Association: gene-drug perturbation associations by differential expression of gene following drug perturbation
Measurement: gene expression by RNA-seq

Increased expression (100):
PTGS2 NAMPT FTH1 FN1 CENPF FNDC3B ITGA1 NRP1 HIF1A TMEM156 OSMR GLIS3 RUNX2 ASPH EXT1 RBPJ DST SMOX VEGFA MKI67 AHR EREG KMT2C RNF145 SPTBN1
MYH9 P4HB EPS8 CD44 SOS1 TPR PRRC2C ZNF292 CTNNB1 SMAD3 B4GALT5 MAP4K4 ERO1A TXNRD1 CANX PPFIBP1 CAB39 GPCPD1 ETV6 ABCA1 SPRED1 OGA KMT2E HIPK2 COPA
HNRNPU UBR5 APP ETNK1 ANKRD11 HUWE1 RAD21 CLTC CTNND1 RB1CC1 PTPN12 RBM39 TOP2A WDR26 DCBLD2 ACTR3 SPRED2 LAMC1 ATP2B4 SEPTIN9 HSP90B1 NUP58 SYNJ2 SQSTM1 ITGA2
TENT2 MAP3K5 MCTP2 PELO PTK2 SF3B1 RSRC2 RNF24 ETV1 FAM20C TPM3 ANXA5 EYA1 NAV2 RBM33 TBL1XR1 ANLN PTPN14 ZFAND3 MAP1B EIF3A BCLAF1 AOPEP AKAP9 CCNL1

Decreased expression (100):
NRG1, GAPDH, MT2A, SLC5A3, EFNA5, PTMA, TMSB10, INTS6, TPT1, ZSWIM6, MRPS6, KCNMA1, FTL, LIMCH1, NDRG1, RPL9, VIM, RPS29, SOX4, RPL31, S100A6, CTBP2, AEBP2, RPL37A, S100A10,
HSPA5, CADM1, RABGEF1, IMMP2L, ERRFI1, RPLP1, RPS19, LRRC23, RPL35A, RPS21, IER3, SOX5, SLC35F3, RPS24, HERC4, RPL12, DUSP6, RPS6, RPS8, MYOF, RPLP2, RPL19, HSP90AA1, SPDYA, FLNB,
TFPI2, RPLP0, RPS27, RPS25, RPS23, VCL, RPL34, GRB10, PALLD, HLA-B, RPL23, ACTG1, POU2F2, SLC38A2, SAMD4A, APBB2, DNAH5, RIGI, SLC25A37, RPL26, RASAL2, RPL36, CD55, CALM1, RPS11,
MCL1, SHC3, MKNK2, CUX1, RPL11, AGAP1, ABL2, NABP1, GNAS, NALF1, RPL38, RPL28, PDLIM5, SEMA4A, SERPINE2, IGFBP5, RANBP17, TENM4, ATP1B3, PLCB1, WSB1, EPAS1, RPL37, RPS27A, RTN3

Gene set: Altretamine_SW 900
Altretamine perturbation in SW 900 cell line (Tahoe Therapeutics)
